# WEE1 druginhibition human GSE38972 sample 2064

Organism: Homo sapiens
Source: Enrichr library Gene Perturbations from GEO
Set type: genes differentially expressed after knockdown, knockout, mutation or overexpression of the named gene
Resource: http://www.ncbi.nlm.nih.gov/geo/

Up-regulated or higher (234):
ACTG1 ADD3 AKR1B1 AMOTL2 ANKRD28 ANP32B ANXA1 ANXA2 ANXA2P2 ASNS ATF4 BTG1 C12orf57 CARS1 CAVIN3 CBX4 CCN1 CCNI CD109 CEBPB CEBPD COMMD6 COX7A2L CSRP1 CTAG1A
CTNNA1 CTSB DDIT4 DEPDC7 DPYSL2 DYNLL1 EDF1 EEF1A1 EEF1A1P9 EEF1G EEF2 EIF1 EIF2A EIF3CL EIF3E EIF3F EIF3L EIF4A2 EIF4EBP1 EPB41L4A-AS1 EPS8 FAU FTH1 FTH1P5 FTL
GADD45A GAGE12C GAGE12I GAGE5 GAPDH GARS1 GAS5 GPNMB GPX4 H19 H3-3B HERPUD1 HINT2 HLA-A HLA-B HLA-C IARS1 IFI16 IFITM3 IGF2BP2 IGFBP7 IRF2BPL IRS2 L1CAM LAMB1
LASP1 LGALS1 LGALS3BP LIMA1 LOC100509683 MALAT1 MARS1 MT-CO2 MT1H MT1HL1 MT2A MTHFD2 MYL12A NACA NAMPT NAP1L1 NFE2L1 NIBAN1 NONO NOP53 NQO1 NUPR1 OAZ1 OGT PABPC1
PABPC3 PCK2 PFDN5 PHGDH PIGF PKD1P1 PLOD3 PNRC1 PROS1 PSAP PSAT1 PTENP1 QPCT RACK1 RCAN1 RCN1 RHOA RHOBTB3 RPL10 RPL10A RPL11 RPL12 RPL13 RPL13A RPL13AP6
RPL14 RPL15 RPL17 RPL18 RPL18AP3 RPL19 RPL21 RPL22 RPL22L1 RPL23 RPL23A RPL24 RPL26 RPL27 RPL28 RPL29 RPL3 RPL30 RPL31 RPL32 RPL34 RPL35A RPL36 RPL36A RPL37
RPL37A RPL39 RPL4 RPL41 RPL5 RPL7 RPL7A RPL8 RPL9 RPLP0 RPLP0P6 RPLP1 RPLP2 RPS11 RPS12 RPS13 RPS14P3 RPS15 RPS16 RPS17 RPS18 RPS19 RPS2 RPS20 RPS23
RPS25 RPS26 RPS27 RPS29 RPS3 RPS3A RPS4X RPS5 RPS6 RPS7 RPS8 RPS9 RPSA RSL24D1 S100A6 S100B SCCPDH SCRG1 SERPINA3 SERPINE2 SHMT2 SLC1A4 SLC25A6 SLC38A2 SLC7A11
SNHG29 SNHG32 SNHG6 SNHG7 SNHG8 SOCS2 SPRY2 SRPX TALDO1 TCEA1 TGFB1I1 THBS1 TMBIM4 TMEM132D-AS1 TMEM14C TMSB10 TOMM7 TPM4 TPT1 TRIB3 TSPO TUBA1A TUBB2A TXNIP TYR
TYRP1 UBA52 VIM WARS1 WDR54 WWTR1 XPOT ZFAS1 ZKSCAN1

Down-regulated or lower (366):
ABHD3, ACADM, ADI1, AFG3L2, AHSA1, ALDH1A3, ALDOA, ALYREF, ANXA5, ANXA7, AP2S1, AP3S1, APOLD1, ARF4, ARPC1A, ASAH1, ATG3, ATOX1, ATP1B1, ATP1B3, ATP5F1A, ATP5F1B, ATP5F1C, ATP5MC1, ATP5MC3,
ATP5MF, ATP5MG, ATP5MJ, ATP5PB, ATP5PF, ATP6V0B, ATP6V0E1, BCAP31, BLOC1S2, BNIP3, BOLA2, BZW1, BZW2, C1QBP, CACYBP, CAPN3, CBX1, CCDC47, CCNH, CCT2, CCT6A, CD164, CD63, CDC123, CDC16,
CDK2AP1, CDK4, CDKN3, CEP15, CFAP20, CHAC2, CHCHD1, CHCHD2, CHCHD3, CHMP2B, CIAO2A, CISD1, CKS2, CMC2, COA6, COMMD8, COPS5, CORO1C, COX16, COX5A, COX6C, COX7B, COXFA4, CSTB, CTSA,
CTSC, CYCS, DAD1, DBI, DCT, DCTPP1, DDT, DDX21, DDX39A, DHX15, DKK1, DNAJA1, DNAJB11, DNAJC9, DYNLT3, EIF1AX, EIF2B1, EIF2S1, EIF4A3, ELOC, ENO1, ENOPH1, ERH, F2RL1, FABP5,
FAM162A, FEN1, FH, FST, GBE1, GCSHP5, GET1, GGCT, GLO1, GMNN, GNG5, GNPNAT1, GSTO1, GTF3C6, H4C3, HACD3, HAT1, HDAC1, HIGD1A, HMGB1, HMGN1, HMGN2, HMGN3, HNRNPA2B1, HNRNPAB,
HPGD, HSP90AA1, HSP90AB1, HSPA1A, HSPA1B, HSPA8, HSPE1, HSPH1, IARS2, ID1, ID2, ID3, IMPA1, INHBB, INTS13, ISG15, ISOC1, ITGAE, KDELR2, KPNB1, KRT10, KRT81, KTN1, LAMTOR1, LAP3,
LAPTM4B, LINC00520, LUM, LUZP6, LXN, LYSET, M6PR, MAL2, MANF, MDH1, MFSD1, MICOS10, MIR1244-3, MITF, MLANA, MLLT11, MMADHC, MRPL13, MRPL17, MRPL18, MRPL27, MRPL3, MRPL32, MRPL33, MRPL49,
MRPS28, MRPS30, MRPS6, MT-ND2, MTDH, MTERF3, MTHFD1, MYDGF, NAA20, NAA38, NAA50, NDUFA12, NDUFA6, NDUFA8, NDUFAB1, NDUFB2, NDUFB4, NDUFB9, NDUFC1, NDUFS3, NDUFS5, NDUFV2, NEFL, NME1, NOP10,
NOP56, NOP58, NPTN, ODC1, OST4, PAICS, PARK7, PBK, PCLAF, PCMT1, PCNA, PDCD10, PDCL3P4, PFDN2, PGAM1, PGK1, PGM1, PGRMC1, PHACTR1, PHB1, PIR, PLS3, PLSCR1, PMEL, PNMA1,
POLR2H, POMP, POP5, PPA1, PPIB, PPIF, PPIP5K2, PRDX1, PRDX4, PRDX6, PRSS3, PSMA1, PSMA4, PSMA6, PSMA7, PSMB4, PSMB5, PSMC1, PSMC6, PSMD1, PSMD12, PSMD14, PSMD2, PSMG1, PTDSS1,
PTGES3, PTMA, PTMAP5, PTP4A2, PTS, RAB1A, RAB27A, RAB5IF, RAD51AP1, RAN, RARS1, RBBP7, RFC4, RGS2, RNASEK, RPA2, RPL26L1, RRM1, RRM2, S100A16, SEC13, SEC31B, SEC61G, SELENOK, SELENOS,
SERBP1, SGK1, SHCBP1, SHLD2, SLBP, SLC19A2, SLC20A1, SLC25A32, SLC25A5, SLC39A10, SLC45A2, SLIRP, SNRNP25, SNRPB, SNRPD1, SNRPF, SNRPG, SOD1, SPC25, SPCS1, SPCS2P4, SPPL2A, SRGN, SRP14, SRP19,
SRP9, SRSF9, STARD3NL, STARD7, STRA13, SUB1, SUCO, TAGLN2, TBCA, TCEAL9, TCP1, TFRC, TIMCC, TIMM17A, TIMM21, TIMMDC1, TMA7, TMCO1, TMED2, TMEM106C, TMEM126A, TMEM14A, TMEM14B, TMEM167A, TMEM263,
TMEM38B, TMEM45A, TMSB4X, TMX1, TMX2, TOMM22, TOMM5, TOMM6, TPI1, TPRKB, TRMT10C, TRMT5, TSPAN13, TTC3, TUBG1, TXNDC17, TXNDC5, TXNRD1, TYMS, UBE2N, UBE2T, UBL5, UBR7, UFC1, UFD1,
UGDH, UQCR10, UQCRFS1, UQCRQ, VAMP7, VBP1, VDAC1, VDAC2, VDAC3, WDR82, WSB2, YWHAG, YWHAZ, ZMPSTE24, ZNG1A, ZWINT

Study: GSE38972
